Organism: Homo sapiens
Source: Enrichr library RummaGEO DrugPerturbations 2025
Set type: genes differentially expressed after treatment with a drug or compound
Resource: https://rummageo.com/

Up-regulated or higher (36):
ANKS4B ANTXR2 ATP7B BET1L CERS3 COPZ1 CXorf38 CYP4F11 DRD4 GALNT18 GDI1 GMPPA GNB1L GZMM HES2 HSD3B1 JPH4 MORF4L2 MPZL1 NOD2 PCMT1 PI4K2A PLK3 POM121L2 PRTG
PSEN1 RPN1 SEC13 SLC1A1 SLC39A7 TAC4 TMED3 TMED9 TMPRSS12 UPK1B ZNF517

Down-regulated or lower (48):
- ANKFY1 (ankyrin repeat and FYVE domain containing 1)
- APOBEC3B (apolipoprotein B mRNA editing enzyme catalytic subunit 3B)
- CABLES1 (Cdk5 and Abl enzyme substrate 1)
- CASP2 (caspase 2)
- CEMP1 (cementum protein 1)
- CHAMP1 (chromosome alignment maintaining phosphoprotein 1)
- CIMAP3 (ciliary microtubule associated protein 3)
- CLEC18B (C-type lectin domain family 18 member B)
- CLN6 (CLN6 transmembrane ER protein)
- CMPK2 (cytidine/uridine monophosphate kinase 2)
- COL6A5 (collagen type VI alpha 5 chain)
- CPPED1 (calcineurin like phosphoesterase domain containing 1)
- CPSF3 (cleavage and polyadenylation specific factor 3)
- CYP11A1 (cytochrome P450 family 11 subfamily A member 1)
- ELAC1 (elaC ribonuclease Z 1)
- FPGT (fucose-1-phosphate guanylyltransferase)
- GAREM2 (GRB2 associated regulator of MAPK1 subtype 2)
- GATB (glutamyl-tRNA amidotransferase subunit B)
- HERC6 (HECT and RLD domain containing E3 ubiquitin protein ligase family member 6)
- HNRNPD (heterogeneous nuclear ribonucleoprotein D)
- IFI44 (interferon induced protein 44)
- IKBKB (inhibitor of nuclear factor kappa B kinase subunit beta)
- IL17D (interleukin 17D)
- INTS9 (integrator complex subunit 9)
- LACTB2 (lactamase beta 2)
- LDHD (lactate dehydrogenase D)
- LGALS9C (galectin 9C)
- LYRM2 (LYR motif containing 2)
- LYRM7 (LYR motif containing 7)
- MBTPS2 (membrane bound transcription factor peptidase, site 2)
- MCCC2 (methylcrotonyl-CoA carboxylase subunit 2)
- MOB1A (MOB kinase activator 1A)
- MOV10 (Mov10 RNA helicase)
- MYOF (myoferlin)
- OAS1 (2'-5'-oligoadenylate synthetase 1)
- OXCT1 (3-oxoacid CoA-transferase 1)
- PABIR2 (PABIR family member 2)
- RAB10 (RAB10, member RAS oncogene family)
- RNF103-CHMP3 (RNF103-CHMP3 readthrough)
- SCRN3 (secernin 3)
- SLC25A12 (solute carrier family 25 member 12)
- SLC43A3 (solute carrier family 43 member 3)
- TAF15 (TATA-box binding protein associated factor 15)
- TRIOBP (TRIO and F-actin binding protein)
- TTC12 (tetratricopeptide repeat domain 12)
- UCP2 (uncoupling protein 2)
- VDAC3 (voltage dependent anion channel 3)
- ZWINT (ZW10 interacting kinetochore protein)

Gene set: GSE136340 1 V 2 DARUNAVIR HUMAN
Study: GSE136340
